Organism: Homo sapiens
Source: Enrichr library LINCS L1000 Chem Pert Consensus Sigs
Set type: genes differentially expressed after treatment with a drug or compound
Resource: https://maayanlab.cloud/sigcom-lincs/#/Download

Up-regulated or higher (244):
ADGRG6 AGPAT5 ALDH1A1 ALDH1A2 ANPEP APOB APOC3 APOD APOH ARL5A ARMCX3 ARMCX6 ASCL1 ASNS ASPN ATP10B ATP5F1E ATP5MG ATP6V1D AZGP1 BACH2 BEX3 BPIFA1 BTG3 C4BPA
CCP110 CDH19 CDK2AP1 CDSN CHGB CHI3L2 CLCA1 CLDN3 CLTB COL15A1 COL16A1 COL2A1 COL3A1 COL4A5 COL6A2 COMMD8 COXFA4 CPA4 CPE CRABP2 CREBBP CTSK CYP1B1 CYTL1 DAAM1
DDX21 DEFA5 DEFA6 DES DLK1 DMBT1 DNAJC6 DNMT1 DPYSL3 DROSHA EFHC2 EFR3A EGLN3 EIF5B ENAH EPB41L3 EPHA3 EPN2 ESD ESR1 FABP1 FABP6 FABP7 FANCI FANCL
FASTKD3 FGB FGF13 FNBP1 FOXJ3 FRZB GEM GLB1L2 GLS GNAS GOLM1 GPC3 GRIA2 GSN HEPH HLA-DQB1 HOXC6 HSPA8 HSPB8 IFI44 IFI6 IFIT1 IFIT3 IFNGR1 IFT25
IFT57 IL13RA2 IPO13 ISG15 ITIH5 ITPRID2 JAM3 KCNMB1 KCTD5 KLK5 KLK6 KRT20 KRT23 LBP LEF1 LMOD1 LRIG1 LSM5 LUM MAGEA1 MAGEA12 MAGEA3 MAGEA6 MAN2A1 MAP7
MELK MFAP5 MLH1 MMP2 MMP3 MOXD1 MX1 NAT1 NAT2 NCKAP1 NDUFB1 NFATC3 NFKB2 NIT1 NUP43 OAS2 OAS3 OSBPL10 P4HA2 PCLAF PDGFC PELI1 PFN2 PLA2G2A PLAC1
PLEKHB1 PMP22 POLR1E POSTN PPP1R3C PRAME PRKD3 PRR15L PSMA2 PSME4 QPCT RASL12 RBM26 RDH11 REG1B REG3A RELN REV3L RGS5 ROCK1 RPA3 RPIA RPS17 RTN1 RUFY1
RWDD1 SACM1L SASH1 SCG2 SCGB1A1 SCRG1 SCUBE2 SEMA3C SERPINA3 SERPINA6 SERPINA7 SERPINF1 SH3BGRL SKP2 SLC24A3 SLC27A2 SLC46A3 SMAD1 SMTN SNX10 SNX7 SOAT1 SP3 SPAG16 SPIB
SPINK4 SPOCK1 SPON2 SPOP ST6GALNAC5 STAB1 STAM STAT3 STK26 STK39 SYNM TCTA TDO2 TENT4A TENT5A TES TFAP2C TGFBI TGFBR3 TIMM9 TIMP1 TIMP3 TM4SF4 TMEM158 TMEM177
TNC TRIB3 TRIM14 TRIM29 TRIM9 TTC39A TTR TXNDC9 TYRP1 UBB UBE4A UBR4 UGT2B15 UGT2B17 UXT WBP11 XPNPEP1 XYLT1 YTHDC2

Down-regulated or lower (246):
DGKZ TMEM230 LEFTY1 TSFM TMEM260 STAR PLA2G15 PDE2A TNS3 SRPX2 CFD SATB2 CAP2 TSPAN6 RIPK2 PRMT1 TCIM KCNJ15 TARP IGSF6 ALDH6A1 GABARAPL1 TNIP1 SLC1A1 GZMA
PLPBP ACSF2 FBN2 G0S2 KDM5D RESF1 CD81 ACO2 PDK4 ADM RMND1 TRIM16 MYO1F ERLIN2 CCL5 GATM PHLDA1 ANXA3 KRT7 CXCL12 ITFG1 NQO1 SDC1 CNPY2 CHCHD7
CYCS LPL VWF PLAAT3 EZR FGFR3 ZNF91 GPX1 DAZAP2 SAT1 TRIOBP FNDC3B HSD11B1 INSIG1 TARBP1 CAV2 CXCL9 KYNU OBSL1 BSG KLF2 CHST15 TRAM1 KRT19 GZMH
FLRT2 EIF1AY ANXA6 S100A9 TCEA2 S100A2 DHDDS APOBEC3G S100P CITED2 PODXL HACD3 CD9 LDB2 PLPP3 NRCAM PLS3 NVL AVIL SLC15A2 NID2 GALNT7 RRBP1 XPO7 TFPI
ZNF586 FABP4 SLAMF7 SDC4 FCN1 PCSK2 GABRA2 AK4 BAG6 AKAP12 S100A13 SLC14A1 CA2 NPR3 METRN FGR TMEM50B GPC1 PEG3 DIRAS3 TSPAN8 NBPF10 CLU CEACAM8 MAFB
CYBB NRIP1 CST1 CHST7 KCNQ1 PTX3 PDP1 CST7 TREM1 GZMK PCYOX1 ADIRF LRRC17 NRP1 FTH1 KLF6 TPK1 NREP EIF5A NOSIP PILRB GPX4 NANOG PCCA S100A12
DAPK1 KRT17 SERPINB1 CTSS DHRS2 SLC2A10 SEL1L3 ID1 ADI1 KDELR1 DSP PGD STOM GJA1 CLDN8 ALDH3A1 PWWP3A LYPLA1 CALB1 MDK GLIPR1 TXNIP EPHX1 ASPH CD14
AOC1 MTCH1 ACKR3 TNNT1 RHOB MCTP1 FZD5 BMP2 SCNN1A LIN28A ADD3 CDK14 KRT13 THY1 CAMK2N1 PLAUR CLEC11A PNMA2 CX3CR1 FOXN3 MMD PRKAR2B ABCC3 ZBTB38 KIT
GPX2 GPI VCAM1 ETS2 TSPAN31 LMBRD1 MMP12 CASP1 FCGRT DIAPH2 EPHA4 RASSF4 CTSZ WNT5A S100A8 RAB11FIP1 NKG7 MARCKS CPM OPN3 TNFRSF1B GLUL BHLHE41 NPIPB3 AHNAK
DLD SLPI PAN2 NR1D2 RNF167 KLF5 HDGFL3 TKT IL15 UPP1 PLBD1 TNFAIP2 MECOM SLC4A4 RPS4Y1 TACSTD2 AOX1 DUSP5 STX1A MEX3D IL1RN

Set: SA-243423
